Perturbed factor: Smad4 (DataSet_11_127)
Species: Mus musculus
Database: KnockTF
Method: differential expression after knockdown or knockout of a transcription factor or cofactor; direction is not given

Most changed genes, in the source's order (500):
Efemp1, Lcn2, Twist1, Ogn, Lox, Moxd1, Caap1, Rasgrp3, Pecam1, Cldn5, Pamr1, Ifi27l2a, Tie1, Bgn, Gimap6, Foxd1, Cfh, Dcn, Icam2, Cdkn2b, Gxylt2, Serpinf1, Esam, Emcn, Afap1l1,
Col1a1, Mgp, 1500009L16Rik, 5031426D15Rik, Col6a1, Abi3bp, Kng1, Gimap5, Acot1, Enpp1, Pdgfrb, Maob, Tnc, Zic1, Osr1, Col3a1, Enpep, Klhl6, Fam167b, Ptx3, Col1a2, Stfa2l1, Mmp2, Grap, Medag,
Coxfa4l3, Cdh11, Mansc1, Pcolce, Wif1, Pdgfrl, Hcls1, Rcn3, Serpine2, Plce1, Prrx2, Apod, Ptgis, B3galnt1, Gas1, Tagln, Ccdc80, Steap4, Clec14a, Actr3b, Tgfbi, Iqcg, Rnf183, Cbr2, Prr16,
Erg, Zfhx4, C3, Cp, Islr, Xist, Kdelr3, Grb14, A4galt, Ifitm1, Gdf10, Emb, Gimap1, Pawr, Lmo2, Pdzrn3, Gpc1, Rasip1, Emilin1, Serpina3g, Speer4b, Srgn, Tnfaip6, Bicc1, Ndn,
Ptk7, Gstt1, Lipo1, Sox17, Tmem45a, P2ry14, Crlf1, Tmem71, Plvap, Ddx3y, Ltbp2, F3, Nkain2, Six1, Scarf1, Tmem204, Stab1, Saa3, Vgll3, Gimap9, Ms4a6d, Scara3, Prrx1, Itgbl1, Foxg1,
Cpt1c, Eya2, Plekhh2, Svep1, Jun, Cacna1g, Gli2, Tmem252, Rnase4, Cpz, Ppp1r16b, Tm2d1, Slc14a1, Ms4a4d, Ednrb, Ngf, Crabp2, Fbln1, F2rl3, C1ra, Fabp7, Loxl1, Tenm3, Lyve1, Dkk3,
Aspg, Nptx1, Olfml3, Rtn2, Tex11, Serpina3n, Ccl7, Podxl2, Dlx1, Aebp1, Arap2, Ttc9, Mt1, Arsj, Serping1, Sh3tc2, Rapgef5, Cd93, Nbl1, Cyp1b1, Igfbp2, Slc1a6, Col5a2, Srpx, Amph,
Prdm8, Igfbp3, Oasl2, Pmaip1, Olfml1, Tbx18, Tfec, Adcy4, Lhx2, Pdk4, Nos3, Vnn1, Mfng, Stap2, Dse, Col16a1, Tpm2, Efemp2, Ephb6, Mt2, Plaa, Fgf7, Cxcl5, Rbp1, G0s2,
Nefl, Itih2, Cd248, Col12a1, Ceacam1, Syndig1, Vcan, Ildr2, Ctsf, Il2rg, Ndrg2, Ikbke, Ephx2, Trim13, She, Slc7a2, Gimap8, Lmo1, Tiam1, Atoh8, Ushbp1, Lrp1, Eif2s3y, Mmrn2, Gca,
Syde2, Fgf2, Fbln2, Lgals3bp, Bcl6b, Tbx15, P2ry1, Col11a1, Ctsc, Serpinb1a, Mrc2, Sema5a, 1700013H16Rik, Fbxo2, Ca2, Map10, Fbn2, B3gnt3, Cpxm1, Tdrkh, Lce1h, Notum, Tmed6, Tc2n, Ldhb,
Pdpn, Gpx7, Exoc3l, Ctla2b, Omd, Coxfa4l2, Tmem121, Fgd5, Crisp1, Ramp2, Kcnq1, Mmp13, Trim54, Rgs4, Egr2, Cyp2f2, Cacna2d1, Rspo1, Ccl5, Hdac11, Cacna1c, Fbn1, Col8a2, Adamdec1, Tnni3,
Il24, Apoe, Fggy, Spns2, Pate4, Mark1, Abca9, Neu2, Lcp1, Hoxb3, Klhl29, Itm2a, Basp1, Nkain4, Il33, Kif21a, Ddr2, Ggt7, Ccl27a, Fmod, Havcr2, D430019H16Rik, C030023E24Rik, Chrm3, Eno2,
Xdh, Gprin2, Lefty1, Arhgef15, Clmp, Ift74, B4galnt1, Sod3, Tek, Zic3, Angpt1, Kcnt2, Gm3604, Sec16b, G530011O06Rik, Gstm2, Col6a2, Ror2, 4933440M02Rik, A930017M01Rik, Zfp704, Slc30a8, Gpc4, Fzd1, Wnt2,
Vmn1r42, Rarres1, Nrarp, C1ql3, C1qtnf1, L3hypdh, Chst15, Pbld1, Tcea3, Sox18, Igdcc4, Dock11, Fzd2, Nr3c2, Arhgap22, Gpr4, Cyp7b1, Slc25a45, Pygl, Ltc4s, Gje1, Capza1b, Mylip, Tchh, Hoxd9,
Fam124a, Thsd1, Lyl1, 4930509J09Rik, Ptprf, Csn3, Lhfpl4, Maf, Tal1, Cox6b2, E230016K23Rik, Wscd1, Ahrr, Ptges, Creb3l1, Acta2, Myct1, Slc2a13, Dzank1, Abcd2, Ndnf, Ptprb, Vmn1r13, Cxadr, Arhgap8,
Klk8, Apln, Cox7b2, Glis3, Npr1, Ctdspl, Apold1, Cers6, Slit3, Tmem119, Pdgfc, Klhl13, 6030407O03Rik, Mcoln2, Sh3bp1, Irs1, Areg, Robo4, Nav3, Pla1a, Lpin3, Ca6, S1pr3, Dclk1, Itga4,
Dync1i1, Dema1, Osmr, Gsta4, Colec12, Robo2, Nap1l3, Armc3, Actn3, Atp8a1, Pltp, Mmp19, Hoxd8, Enah, Hpse, Akr1c13, Thbs2, Baiap3, Frmd4b, Cd209c, Lama1, 4930544G11Rik, Ptk6, Fos, Fat1,
Cd34, Upp1, Ccm2l, Itgb5, Gbp6, Mrgpra4, Vit, Naip5, Aoc3, Nsg1, Ccl11, Dio3os, Hal, Spata2l, Gpihbp1, Klf15, Itga6, Itgb8, Cdh5, Ang2, Caps2, Thbs3, Trhde, Syce1, Fgl2,
Stfa3, Gm17762, Aox4, Irs2, Trps1, Msln, Ank3, C4bp, Mogat1, Masp1, Nid2, Hoxb4, Scgb1a1, Sspn, Dlg3, AW495222, Igfbp6, Ccdc158, Srsf12, Tyms-ps, Matn2, Col4a5, Hmx2, Tom1l1, Pard6g,
4930511A02Rik, Tgfb3, Ebf2, Gnaz, Krt19, Ear4, 2200002D01Rik, Kctd4, Dzip1, Or6a2, Hoxb5, Arap3, Foxs1, Sned1, Gpr143, Silc1, Plxdc2, Capsl, Vasn, AA414768, Robo1, Fibin, Tnfsf11, Mdh1b, Fam13c
